Perturbed factor: Tet1 (DataSet_11_212)
Organism: Mus musculus
Source: KnockTF
Method: differential expression after knockdown or knockout of a transcription factor or cofactor; direction is not given

Most changed genes, in the source's order (200):
Gfra2 Cnn2 Thbs1 Fndc3c1 Tet1 Hal A2m Peg10 Oas2 Eif4g3 Klhl13 Scd1 Cldn6 Sema5b Skida1 Tgfbi Slc23a1 Neurod1 Peg3 Igf2 Kdelr3 Krt8 Casp8 Gbp2 Zc3hav1
Sycp3 Eomes Hmgn5 Ap1m2 Irgm1 Ca4 Sdr39u1 Cd37 Esrp1 Acta2 Vax2 Acsf2 Gng3 Atp1b2 Rab12 Robo4 Plekha3 Sfmbt2 St8sia6 Cmklr1 Hormad2 Myl7 Tns1 Srgn Islr2
Fgf10 Ano9 Adam10 Nt5e Sesn1 Igsf21 Prtg Frem2 Ttc9 Peli2 Usp26 Htra1 Msantd5f1 Oat AU015836 Fam81a Tmem108 Cldn4 Cntfr Crtac1 9330151L19Rik Rcn1 Grin1 Tgm3 Slc6a1
Zfyve9 Sccpdh Gm12070 Soat1 Prmt8 Fam120aos Ptch1 Tspan7 Kirrel1 Plekha2 C2cd2 Flrt2 Gpx2 Slc1a4 Slc38a5 Gm5617 Arl14epl Fermt1 Lef1 Bcl11a Ampd3 Clgn Ccnjl BC028528 Fgfbp1
Tmem92 Ptpmt1 Mtcl3 Steap3 Tagln Atp2a3 Arap2 Prss8 Frat1 Dppa3 Krt18 Entrep1 Trf Nr4a2 Slc40a1 Fcgr2b Mal2 Tppp3 Sgpp1 Pax8 Foxd1 Ptprd Plekhg1 Anxa3 Apoe
Sgce Ppp2r2c Sack1b Pltp Smim14 Crebrf Slc35c1 Ppic Rab6b Epas1 Anpep Syndig1 Sh3bgrl Akr1b8 Xaf1 Slc25a24 P2rx7 Six1 Ly6a Mrps21 Snora70 Dst Slc4a5 Acaa2 Pip4k2a
Slc25a20 Cyp2s1 Sdc1 Dgkk Pik3cd Ccnd2 Bcorl1 Ca3 Sohlh2 Parp12 Ucma Krt19 Crabp1 Gpx4 Smoc1 Lgals9 Khdc3 Gli1 Fzd3 Ccl3 Vwa5a Gldc Elf4 Ttc39c B3galnt1
Nsmaf Slc7a6 Magohb Ube2e2 Lima1 Lgals1 Pde9a Klf12 Prss35 Rnf128 Bmyc Egln3 Fgfr2 Hopx Panx1 Abca1 Bcl6b Dock10 Erlin1 Tbx3 Zfp36 Obox6 Igfbp3 Celsr3 Xylt1
